Organism: Homo sapiens
Source: Harmonizome dataset Tahoe Therapeutics Tahoe 100M Perturbation Atlas
Set type: drug perturbation
Association: gene-drug perturbation associations by differential expression of gene following drug perturbation
Measurement: gene expression by RNA-seq

Increased expression (100):
IGFBP3, BICD1, ZSWIM6, PKM, LOC102724023, EEF2, CYP1B1, TIMP1, ENO2, RUNX1, SQSTM1, FLNA, KCNMA1, AKAP9, PHC3, PRKCA, IQCJ-SCHIP1, TRAM2, IGF2, PODXL, B2M, ZNF638, RABGAP1L, RPL3, CPEB4,
ZBTB20, GPRC5A, KDM6B, TLE4, HSP90AB1, ANKS1A, DENND5B, XPC, SND1, E2F7, RAD23B, SLC6A6, KLHL29, SSRP1, ALS2, CAMKMT, DOCK9, SHPRH, SLC35F5, ABHD3, PPP1R15A, TRPC1, EGFR, TRAPPC8, POTEF,
LAMC1, TAGLN2, VEGFA, TNIP1, NOL3, ITPR3, SERPINE1, DGKH, SLC71A2, BRD2, GAN, CAMSAP2, CCND1, AP3D1, LPP, FRMD8, ABTB2, TPD52L2, RPL13A, ROBO1, ZFP36L1, ARHGAP31, CSNK1A1, CHD9, CAB39,
JAK1, HMGA2, ULK1, SEC62, INTS6, CNOT10, KIAA1671, CTNNA1, RANBP9, PARD3B, FAM120B, C8orf44-SGK3, ZC3HAV1, ANGPTL4, SPIRE1, MYO10, TCF7L2, JUN, ACTG1, PTMS, MYO1D, IRF1, TIPARP, ZNFX1, TPI1

Decreased expression (100):
- GAPDH (glyceraldehyde-3-phosphate dehydrogenase)
- VIM (vimentin)
- TMSB10 (thymosin beta 10)
- RBM39 (RNA binding motif protein 39)
- PHLDB2 (pleckstrin homology like domain family B member 2)
- ANXA2 (annexin A2)
- DSCAM (DS cell adhesion molecule)
- YAP1 (Yes1 associated transcriptional regulator)
- ITGB1 (integrin subunit beta 1)
- NUCKS1 (nuclear casein kinase and cyclin dependent kinase substrate 1)
- ERC2 (ELKS/RAB6-interacting/CAST family member 2)
- CANX (calnexin)
- SMYD3 (SET and MYND domain containing 3)
- BIRC2 (baculoviral IAP repeat containing 2)
- ASXL1 (ASXL transcriptional regulator 1)
- NAMPT (nicotinamide phosphoribosyltransferase)
- TOP2A (DNA topoisomerase II alpha)
- OSMR (oncostatin M receptor)
- ERRFI1 (ERBB receptor feedback inhibitor 1)
- MAPKAP1 (MAPK associated protein 1)
- IGF2BP2 (insulin like growth factor 2 mRNA binding protein 2)
- SEPTIN7 (septin 7)
- RAB1A (RAB1A, member RAS oncogene family)
- ELL2 (elongation factor for RNA polymerase II 2)
- NCAPD2 (non-SMC condensin I complex subunit D2)
- HSP90B1 (heat shock protein 90 beta family member 1)
- NIPBL (NIPBL cohesin loading factor)
- TPX2 (TPX2 microtubule nucleation factor)
- TRIO (trio Rho guanine nucleotide exchange factor)
- WAC (WW domain containing adaptor with coiled-coil)
- HSP90AA1 (heat shock protein 90 alpha family class A member 1)
- PAN3 (poly(A) specific ribonuclease subunit PAN3)
- DEK (DEK proto-oncogene)
- COPB1 (coat protein complex I subunit beta 1)
- SMC4 (structural maintenance of chromosomes 4)
- LRRFIP2 (LRR binding FLII interacting protein 2)
- NUP58 (nucleoporin 58)
- ANKRD28 (ankyrin repeat domain 28)
- VCL (vinculin)
- TGFBR2 (transforming growth factor beta receptor 2)
- ECT2 (epithelial cell transforming 2)
- DYNC1H1 (dynein cytoplasmic 1 heavy chain 1)
- LDHA (lactate dehydrogenase A)
- YBX3 (Y-box binding protein 3)
- PNRC1 (proline rich nuclear receptor coactivator 1)
- RPL35A (ribosomal protein L35a)
- CENPF (centromere protein F)
- STRN3 (striatin 3)
- SNX14 (sorting nexin 14)
- GNAS (GNAS complex locus)
- SEMA4B (semaphorin 4B)
- SPAG9 (sperm associated antigen 9)
- MKLN1 (muskelin 1)
- GBE1 (1,4-alpha-glucan branching enzyme 1)
- JMJD1C (jumonji domain containing 1C)
- CD44 (CD44 molecule (IN blood group))
- RAD51B (RAD51 paralog B)
- MARK3 (microtubule affinity regulating kinase 3)
- TAS2R14 (taste 2 receptor member 14)
- PRPF40A (pre-mRNA processing factor 40A)
- AP2B1 (adaptor related protein complex 2 subunit beta 1)
- MAP3K2 (mitogen-activated protein kinase kinase kinase 2)
- PAPOLA (poly(A) polymerase alpha)
- MAP3K5 (mitogen-activated protein kinase kinase kinase 5)
- PARD3 (par-3 family cell polarity regulator)
- ZNF292 (zinc finger protein 292)
- TMEM123 (transmembrane protein 123)
- SCAF11 (SR-related CTD associated factor 11)
- MBD5 (methyl-CpG binding domain protein 5)
- KIAA1328 (KIAA1328)
- TBL1XR1 (TBL1X/Y related 1)
- PTMA (prothymosin alpha)
- SOD2 (superoxide dismutase 2)
- TM4SF1 (transmembrane 4 L six family member 1)
- PPP2CA (protein phosphatase 2 catalytic subunit alpha)
- SDC4 (syndecan 4)
- SCD (stearoyl-CoA desaturase)
- WDR45B (WD repeat domain 45B)
- RPLP1 (ribosomal protein lateral stalk subunit P1)
- MATR3 (matrin 3)
- TAF1D (TATA-box binding protein associated factor, RNA polymerase I subunit D)
- RPL4 (ribosomal protein L4)
- ANLN (anillin, actin binding protein)
- NCOR1 (nuclear receptor corepressor 1)
- KMT2A (lysine methyltransferase 2A)
- UBE2E2 (ubiquitin conjugating enzyme E2 E2)
- FMNL2 (formin like 2)
- CALM2 (calmodulin 2)
- ABL2 (ABL proto-oncogene 2, non-receptor tyrosine kinase)
- PHF20 (PHD finger protein 20)
- IQGAP1 (IQ motif containing GTPase activating protein 1)
- HNRNPA2B1 (heterogeneous nuclear ribonucleoprotein A2/B1)
- HNRNPU (heterogeneous nuclear ribonucleoprotein U)
- AP3B1 (adaptor related protein complex 3 subunit beta 1)
- ACER3 (alkaline ceramidase 3)
- MARCHF6 (membrane associated ring-CH-type finger 6)
- NUFIP2 (nuclear FMR1 interacting protein 2)
- YWHAZ (tyrosine 3-monooxygenase/tryptophan 5-monooxygenase activation protein zeta)
- NCEH1 (neutral cholesterol ester hydrolase 1)
- PPP2R5C (protein phosphatase 2 regulatory subunit B'gamma)

Gene list: AZD1390_SW 1271
AZD1390 perturbation in SW 1271 cell line (Tahoe Therapeutics)
